Organism: Homo sapiens
Source: Harmonizome dataset Tahoe Therapeutics Tahoe 100M Perturbation Atlas
Set type: drug perturbation
Association: gene-drug perturbation associations by differential expression of gene following drug perturbation
Measurement: gene expression by RNA-seq

Increased expression (100):
AKAP12, HSP90AB1, TXNRD1, EEF2, ERRFI1, ERO1A, CSDE1, TPM3, KDM2A, XPO1, SLC2A3, GRAMD1B, KTN1, ZFAND3, YES1, HERC4, ITGB1, TOP2A, MMP12, NUP58, EML4, MSN, MKI67, COPA, PUM2,
PRKDC, SMURF2, KCMF1, KDM3A, SRP54, ARID2, ACTN1, STAT1, IGF2, SEMA3C, POTEF, CDK17, OGA, UBE2H, EIF4B, STC1, TRIP12, SENP6, HIVEP2, SRGAP1, LRPPRC, PTPN11, POLR2A, POLR2B, ENO1,
SLC4A7, EEF1A1, UAP1, WASF2, SPTBN1, VMP1, SNRNP200, SPAG9, ANXA5, SMAD3, IGF2BP3, PHLDA1, MEMO1, SRPK2, CLTC, UBR4, ANO6, MKLN1, RTN4, NFAT5, KPNB1, TAOK1, GOLGA4, GNAI3, PPME1,
WRN, RAB7A, ADAM17, ZNF292, RICTOR, PGK1, MNAT1, WDR43, LATS2, AVL9, AKAP13, SBNO1, ZBTB35, P4HB, XPO6, KMT5B, CSNK1A1, SRRM2, PALS1, BNIP3L, SCD, USP9X, KMT2E, KPNA4, ELL2

Decreased expression (100):
- GAPDH (glyceraldehyde-3-phosphate dehydrogenase)
- TMSB10 (thymosin beta 10)
- RPL26 (ribosomal protein L26)
- RPL35A (ribosomal protein L35a)
- RPLP1 (ribosomal protein lateral stalk subunit P1)
- RPS29 (ribosomal protein S29)
- RPS21 (ribosomal protein S21)
- RPL23 (ribosomal protein L23)
- TPT1 (tumor protein, translationally-controlled 1)
- RPS8 (ribosomal protein S8)
- RPL12 (ribosomal protein L12)
- RPLP2 (ribosomal protein lateral stalk subunit P2)
- RPL5 (ribosomal protein L5)
- TFPI2 (tissue factor pathway inhibitor 2)
- RPS15 (ribosomal protein S15)
- NAP1L1 (nucleosome assembly protein 1 like 1)
- HNRNPA2B1 (heterogeneous nuclear ribonucleoprotein A2/B1)
- RPL19 (ribosomal protein L19)
- MYL12B (myosin light chain 12B)
- RPL11 (ribosomal protein L11)
- RPS27 (ribosomal protein S27)
- MT2A (metallothionein 2A)
- RPL31 (ribosomal protein L31)
- RPL9 (ribosomal protein L9)
- RPS12 (ribosomal protein S12)
- RPL37A (ribosomal protein L37a)
- IMMP2L (inner mitochondrial membrane peptidase subunit 2)
- RPS19 (ribosomal protein S19)
- RPS24 (ribosomal protein S24)
- RPL34 (ribosomal protein L34)
- RPS10 (ribosomal protein S10)
- RPS3 (ribosomal protein S3)
- RIMS2 (regulating synaptic membrane exocytosis 2)
- RPL38 (ribosomal protein L38)
- RPS6 (ribosomal protein S6)
- RPL37 (ribosomal protein L37)
- MTHFD1L (methylenetetrahydrofolate dehydrogenase (NADP+ dependent) 1 like)
- ATP5F1E (ATP synthase F1 subunit epsilon)
- RPL36 (ribosomal protein L36)
- PTMA (prothymosin alpha)
- RPLP0 (ribosomal protein lateral stalk subunit P0)
- FUS (FUS DNA/RNA binding protein)
- AEBP2 (AE binding protein 2)
- YWHAB (tyrosine 3-monooxygenase/tryptophan 5-monooxygenase activation protein beta)
- RPL8 (ribosomal protein L8)
- RPS27A (ribosomal protein S27a)
- RPL17-C18orf32 (RPL17-C18orf32 readthrough)
- ITPR2 (inositol 1,4,5-trisphosphate receptor type 2)
- ATP1B3 (ATPase Na+/K+ transporting subunit beta 3)
- RPS23 (ribosomal protein S23)
- RPS14 (ribosomal protein S14)
- RPS13 (ribosomal protein S13)
- RPL32 (ribosomal protein L32)
- RPL27 (ribosomal protein L27)
- RPS4X (ribosomal protein S4 X-linked)
- EIF4A1 (eukaryotic translation initiation factor 4A1)
- PRELID2 (PRELI domain containing 2)
- RPS25 (ribosomal protein S25)
- NACA (nascent polypeptide associated complex subunit alpha)
- EIF5B (eukaryotic translation initiation factor 5B)
- INTS6 (integrator complex subunit 6)
- RPL36A (ribosomal protein L36a)
- RPS20 (ribosomal protein S20)
- EIF1 (eukaryotic translation initiation factor 1)
- PRH1 (proline rich protein HaeIII subfamily 1)
- RPL28 (ribosomal protein L28)
- ACTG1 (actin gamma 1)
- RPS17 (ribosomal protein S17)
- RPL13A (ribosomal protein L13a)
- HSP90AA1 (heat shock protein 90 alpha family class A member 1)
- RPL30 (ribosomal protein L30)
- RPS16 (ribosomal protein S16)
- HSPA5 (heat shock protein family A (Hsp70) member 5)
- WNT2B (Wnt family member 2B)
- WWOX (WW domain containing oxidoreductase)
- MDGA2 (MAM domain containing glycosylphosphatidylinositol anchor 2)
- HNRNPH1 (heterogeneous nuclear ribonucleoprotein H1)
- RPS11 (ribosomal protein S11)
- RPL35 (ribosomal protein L35)
- DNAJA1 (DnaJ heat shock protein family (Hsp40) member A1)
- UBA52 (ubiquitin A-52 residue ribosomal protein fusion product 1)
- CCT6A (chaperonin containing TCP1 subunit 6A)
- HMGB1 (high mobility group box 1)
- GSTP1 (glutathione S-transferase pi 1)
- ZSWIM6 (zinc finger SWIM-type containing 6)
- VIM (vimentin)
- OAZ1 (ornithine decarboxylase antizyme 1)
- STYK1 (STY kinase 1)
- NDRG1 (N-myc downstream regulated 1)
- NEK10 (NIMA related kinase 10)
- VDAC1 (voltage dependent anion channel 1)
- DDX5 (DEAD-box helicase 5)
- TBCA (tubulin folding cofactor A)
- EIF4G3 (eukaryotic translation initiation factor 4 gamma 3)
- S100A11 (S100 calcium binding protein A11)
- RFC3 (replication factor C subunit 3)
- RPL4 (ribosomal protein L4)
- UQCRB (ubiquinol-cytochrome c reductase binding protein)
- RPL18 (ribosomal protein L18)
- TPI1 (triosephosphate isomerase 1)

Set: Voriconazole_NCI-H23
Voriconazole perturbation in NCI-H23 cell line (Tahoe Therapeutics)
